RRM2B
Homo sapiens, Harmonizome dataset LINCS L1000 CMAP CRISPR Knockout Consensus Signatures

ribonucleotide reductase M2 B (TP53 inducible). This gene encodes the small subunit of a p53-inducible ribonucleotide reductase. This heterotetrameric enzyme catalyzes the conversion of ribonucleoside diphosphates to deoxyribonucleoside diphosphates. The product of this reaction is necessary for DNA synthesis. Mutations in this gene have been associated with autosomal recessive mitochondrial DNA depletion syndrome, autosomal dominant progressive external ophthalmoplegia-5, and mitochondrial neurogastrointestinal encephalopathy. Alternatively spliced transcript variants have been described.[provided by RefSeq, Feb 2010] (NCBI Entrez Gene Database, 50484)

Link: https://ncbi.nlm.nih.gov/gene/50484
Set type: gene perturbation
Association: gene-gene associations by differential expression of gene A following perturbation of gene B
Measurement: gene expression by L1000 assay

Increased expression (249):
HSPA1A, HOPX, AHNAK2, PLA2G2A, ECM1, FN1, VWF, GULP1, PRUNE2, ATF3, RGS5, MSMB, ADIRF, CD9, NTS, CHRDL1, CXCL8, TUBB2A, KRT14, AOC3, NSDHL, DEFB1, ARG2, KRT13, SERPINB2,
S100P, CD93, PCNA, MAL, CHAC1, MX2, LPAR6, SERPINB6, TM4SF1, SPINK1, FABP4, COL5A2, TACC2, MAST4, CYP1A1, COX7A1, MICAL1, TSPAN1, CDH1, ACTA2, REG1A, ACTG2, ACKR3, SRPX, COG7,
IFI27, MAF, PLLP, CRYAB, SCNN1A, JAG1, MAN1C1, IL1RN, RPS4Y1, TSPAN8, MAFB, STEAP1, GALNT14, CNDP2, AKR1C2, MMP10, ADIPOQ, ASNS, CEACAM6, KLK11, PLAAT3, AGR2, MME, GPX2, EGFL6,
ABHD2, DCHS1, ICAM2, GMDS, CEACAM5, MUC5AC, UCHL1, TPPP3, CXCL1, MAGEA12, CYP4B1, MAGEA3, S100A11, ACSL1, ADAMTS1, SMC1A, LYPD1, QPCT, FBLN1, MAOA, JUP, MAGED1, ASS1, KDM6A, POLR2D,
TFPI, HLA-DQA1, GDF15, TRIM29, HSPB1, NOTCH1, MXRA5, DEPP1, ITIH5, DNAJB1, GPX1, PLS3, HSD17B7, TUBB2B, ADGRG6, FZD4, DMAC2L, ADGRG2, TBX2, SORBS1, IGBP1, TMEM100, ZNF185, CD36, MCAM,
ID3, IGLL1, CLEC3B, RGCC, FAM111A, AQP3, CXADR, DES, LGALS3BP, VCAN, ZNF91, CDH5, SLC6A14, VAMP8, STK39, PSCA, HERC6, EPB41L3, COL6A3, SNHG14, HSPB8, MX1, DMBT1, CDKN1A, ZMYM2,
TBC1D4, BGN, ST3GAL5, S100A2, TIMP4, DDIT3, CSTA, FOXO1, RARRES2, PPIC, SLC2A3, EFNA1, SEMA5A, TJP2, PAMR1, FABP6, PIK3CD, MB, PUDP, COG5, CES1, ROBO1, ELK3, MYH10, UBE2L6,
DHRS7, IRF6, TRIB2, RGL1, THBS4, TMEM255A, GSTA4, TRIM22, RAMP1, FBLN2, VPREB1, C3, OSR2, SEMA3F, ARHGEF3, C1orf116, KRT5, BIRC2, CCNA2, CTSH, MICA, DIPK1A, ANXA11, TUBA1A, GSTZ1,
NQO2, C1orf54, COLEC12, CAST, LAMA4, FMO2, UQCRC2, TRIM38, OSBPL1A, TBX3, SVIL, SST, MGP, CORO1A, SNHG32, GTF2H3, FXYD3, POLR1D, PALMD, COBLL1, KRT20, INAVA, BBLN, PSMB8, ARHGAP6,
NBEA, TDRD7, TSPO, CCND2, VGLL4, ADH1B, BPIFA1, GCNT3, PKD1P1, NDN, CD3D, GABARAPL1, HTR2B, OXA1L, NPR1, CD248, USP9X, MAP4K4, APOLD1, OFD1, GPX3, ADA, LCN2, SCAND1

Decreased expression (249):
TIMM9, TPBG, MAP7, ALCAM, GATM, CA2, HMGCS2, SCGB1D2, CADM1, SERPINE2, SLC1A3, GPM6A, PLXNC1, NTRK2, MFHAS1, PLAGL1, GPR88, ITPR1, SLC25A13, MYB, SCGB2A2, SLC30A1, EREG, SDC2, ZBTB18,
VTCN1, LAPTM4B, EIF4G1, RAPGEF5, RIDA, GGH, SIRT3, FBP1, CHI3L1, TFR2, HLA-DOB, GREM1, RNASE1, ANO1, GBA1LP, NRGN, RUFY3, BASP1, TPD52L1, GNAO1, TMX1, PTDSS1, CXCL12, PRC1, CD58,
FZD6, CYBRD1, PLEKHF2, PON3, ZNF395, ARG1, NECTIN3, SIPA1L1, APMAP, GLUL, APLP2, SLC39A8, PKP2, SUB1, C4BPA, TSPAN5, PBK, RRAS2, DNAJB6, MAP3K5, RAB40B, TFDP1, STK10, CELSR1, GALNT10,
CANX, SLC39A14, LMNB1, CD48, SLC38A1, PSTPIP2, MICAL2, CRKL, CYP2B6, SH3BGRL, DNAJA3, ECT2, RPS6KA5, DEPTOR, P4HB, CXCL9, ATP6V0A1, TMEM158, SOCS5, SEC62, CPVL, AQP8, KCNN4, RAB21, LRRC31,
HACD3, RAD23A, ARHGAP5, ALB, NMU, KDM5D, CNNM3, HSD17B6, PDE2A, GLIPR1, SCARB2, CNIH1, CA12, KRT7, TRAPPC10, SLC39A6, DIRAS3, SCGB2A1, UGT2B28, PLPP2, PXMP4, CEP15, CALML5, OLFM1, NUSAP1,
ADORA2B, CDKN3, NOTCH2, LAMP5, PUF60, CD40, MSL2, NOC3L, MYBL1, AKR7A3, CHN1, APOC1, CYP2C8, ELAPOR1, CD44, SLC25A32, TMEM176B, NIBAN1, HMGB2, CBFA2T3, TNIK, SLC75A1, LMNB2, SRSF1, SLCO1B3,
DSE, DUT, SLC35D1, ADAM19, SLC37A4, P2RX5, TGFBI, TRPS1, ITGBL1, TMT1A, MAD2L1, TXNIP, DLX5, FKBP4, ERLIN1, INPP5A, SLC16A1, ATP6V1B2, SLC20A2, THY1, SPG21, RAD23B, PAWR, SOX11, JCHAIN,
GPI, TMA16, ARNT2, UBE2J1, NFASC, DRAM1, KRT23, PIP4K2A, ATP13A3, WT1, MRPL13, GAMT, PPP4R3A, DDX3Y, LMO3, PDP1, PDZK1, MGAT4B, GCH1, AHCYL1, PEA15, UBE2E1, PTMS, WASF1, CLDN8,
BLTP2, ASPM, CRISP3, FAIM, CBX5, HNMT, EIF3B, CDC34, GFRA1, CCL8, DGKZ, OXTR, THG1L, PON1, DNMT1, HBD, KIF14, HMBS, AMIGO2, NUCKS1, GUSB, UBR7, PSMC3, CEACAM8, MMP9,
GPAA1, TM2D1, RNPS1, GBE1, ZBTB20, ATXN10, H2AC8, CIRBP, IKZF1, ADH1A, DPY19L4, MRPS2, PCF11, ENPP1, DCPH1, LIG1, TPD52, OGFOD3, FMO5, PAX6, SNAP29, SLCO1B1, MCUB, PEX11A
